Tucidinostat_A-172
Homo sapiens, Harmonizome dataset Tahoe Therapeutics Tahoe 100M Perturbation Atlas

Tucidinostat perturbation in A-172 cell line (Tahoe Therapeutics)

Set type: drug perturbation
Association: gene-drug perturbation associations by differential expression of gene following drug perturbation
Measurement: gene expression by RNA-seq

Increased expression (100):
- MT2A (metallothionein 2A)
- TRIO (trio Rho guanine nucleotide exchange factor)
- SPARC (secreted protein acidic and cysteine rich)
- NDRG1 (N-myc downstream regulated 1)
- HSP90AB1 (heat shock protein 90 alpha family class B member 1)
- RUNX1 (RUNX family transcription factor 1)
- STC1 (stanniocalcin 1)
- GAPDH (glyceraldehyde-3-phosphate dehydrogenase)
- GBE1 (1,4-alpha-glucan branching enzyme 1)
- FLNB (filamin B)
- TIMP2 (TIMP metallopeptidase inhibitor 2)
- SERPINE1 (serpin family E member 1)
- EFNA5 (ephrin A5)
- RHOBTB3 (Rho related BTB domain containing 3)
- PLOD2 (procollagen-lysine,2-oxoglutarate 5-dioxygenase 2)
- POTEF (POTE ankyrin domain family member F)
- HSP90AA1 (heat shock protein 90 alpha family class A member 1)
- HDAC9 (histone deacetylase 9)
- FNDC3B (fibronectin type III domain containing 3B)
- CDH13 (cadherin 13)
- HSP90B1 (heat shock protein 90 beta family member 1)
- FAM107B (family with sequence similarity 107 member B)
- ELL2 (elongation factor for RNA polymerase II 2)
- PALM2AKAP2 (PALM2 and AKAP2 fusion)
- P4HB (prolyl 4-hydroxylase subunit beta)
- IFIT2 (interferon induced protein with tetratricopeptide repeats 2)
- P4HA1 (prolyl 4-hydroxylase subunit alpha 1)
- MSN (moesin)
- PKM (pyruvate kinase M1/2)
- SLC39A11 (solute carrier family 39 member 11)
- GPRC5A (G protein-coupled receptor class C group 5 member A)
- PTPN14 (protein tyrosine phosphatase non-receptor type 14)
- ABL2 (ABL proto-oncogene 2, non-receptor tyrosine kinase)
- TPM3 (tropomyosin 3)
- BHLHE40 (basic helix-loop-helix family member e40)
- RPS6 (ribosomal protein S6)
- LIMCH1 (LIM and calponin homology domains 1)
- KCNMA1 (potassium calcium-activated channel subfamily M alpha 1)
- FOSL1 (FOS like 1, AP-1 transcription factor subunit)
- KMT2E (lysine methyltransferase 2E (inactive))
- SIPA1L3 (signal induced proliferation associated 1 like 3)
- MYADM (myeloid associated differentiation marker)
- RTN4 (reticulon 4)
- RPS6KA2 (ribosomal protein S6 kinase A2)
- EEF2 (eukaryotic translation elongation factor 2)
- SLC2A3 (solute carrier family 2 member 3)
- TNFRSF10B (TNF receptor superfamily member 10b)
- VEGFA (vascular endothelial growth factor A)
- ANKRD12 (ankyrin repeat domain 12)
- UGCG (UDP-glucose ceramide glucosyltransferase)
- ENO1 (enolase 1)
- ITGA6 (integrin subunit alpha 6)
- RNF24 (ring finger protein 24)
- PABPC1 (poly(A) binding protein cytoplasmic 1)
- TPM4 (tropomyosin 4)
- PCBP2 (poly(rC) binding protein 2)
- TSC22D2 (TSC22 domain family member 2)
- PHLDA1 (pleckstrin homology like domain family A member 1)
- SMAD3 (SMAD family member 3)
- MARCKS (myristoylated alanine rich protein kinase C substrate)
- ZNF292 (zinc finger protein 292)
- ZMIZ1 (zinc finger MIZ-type containing 1)
- EPB41L2 (erythrocyte membrane protein band 4.1 like 2)
- EZR (ezrin)
- OSBPL3 (oxysterol binding protein like 3)
- ASAP1 (ArfGAP with SH3 domain, ankyrin repeat and PH domain 1)
- DTNA (dystrobrevin alpha)
- ESYT2 (extended synaptotagmin 2)
- PRELID2 (PRELI domain containing 2)
- AKAP13 (A-kinase anchoring protein 13)
- SETD5 (SET domain containing 5)
- ERBIN (erbb2 interacting protein)
- JUN (Jun proto-oncogene, AP-1 transcription factor subunit)
- MYOF (myoferlin)
- RPLP1 (ribosomal protein lateral stalk subunit P1)
- DCAF6 (DDB1 and CUL4 associated factor 6)
- PFKP (phosphofructokinase, platelet)
- SEPTIN9 (septin 9)
- PDIA3 (protein disulfide isomerase family A member 3)
- YWHAG (tyrosine 3-monooxygenase/tryptophan 5-monooxygenase activation protein gamma)
- ERO1A (endoplasmic reticulum oxidoreductase 1 alpha)
- POLR2A (RNA polymerase II subunit A)
- NABP1 (nucleic acid binding protein 1)
- APLP2 (amyloid beta precursor like protein 2)
- DGKG (diacylglycerol kinase gamma)
- ADM (adrenomedullin)
- UBA6 (ubiquitin like modifier activating enzyme 6)
- XPO1 (exportin 1)
- HELZ (helicase with zinc finger)
- SSH2 (slingshot protein phosphatase 2)
- CRIM1 (cysteine rich transmembrane BMP regulator 1)
- MCTP1 (multiple C2 and transmembrane domain containing 1)
- HILPDA (hypoxia inducible lipid droplet associated)
- PBX3 (PBX homeobox 3)
- STXBP1 (syntaxin binding protein 1)
- ADARB1 (adenosine deaminase RNA specific B1)
- RPL36 (ribosomal protein L36)
- SHB (SH2 domain containing adaptor protein B)
- NCOR2 (nuclear receptor corepressor 2)
- CACNA2D3 (calcium voltage-gated channel auxiliary subunit alpha2delta 3)

Decreased expression (100):
- LOX (lysyl oxidase)
- DCBLD2 (discoidin, CUB and LCCL domain containing 2)
- FBN1 (fibrillin 1)
- THBS2 (thrombospondin 2)
- IGFBP3 (insulin like growth factor binding protein 3)
- PODXL (podocalyxin like)
- VIM (vimentin)
- COL3A1 (collagen type III alpha 1 chain)
- COL5A2 (collagen type V alpha 2 chain)
- MEIS2 (Meis homeobox 2)
- PLAT (plasminogen activator, tissue type)
- TMSB10 (thymosin beta 10)
- FBXL7 (F-box and leucine rich repeat protein 7)
- HLA-B (major histocompatibility complex, class I, B)
- ADAMTS6 (ADAM metallopeptidase with thrombospondin type 1 motif 6)
- COL1A2 (collagen type I alpha 2 chain)
- S100A6 (S100 calcium binding protein A6)
- COL8A1 (collagen type VIII alpha 1 chain)
- AKT3 (AKT serine/threonine kinase 3)
- ZBTB20 (zinc finger and BTB domain containing 20)
- MX2 (MX dynamin like GTPase 2)
- PRSS23 (serine protease 23)
- NAV1 (neuron navigator 1)
- CAVIN1 (caveolae associated protein 1)
- HLA-E (major histocompatibility complex, class I, E)
- ANXA2 (annexin A2)
- SEMA5A (semaphorin 5A)
- EHBP1 (EH domain binding protein 1)
- SOD2 (superoxide dismutase 2)
- TFPI (tissue factor pathway inhibitor)
- DKK3 (dickkopf Wnt signaling pathway inhibitor 3)
- STAT1 (signal transducer and activator of transcription 1)
- RAI14 (retinoic acid induced 14)
- FRMD4A (FERM domain containing 4A)
- RIGI (RNA sensor RIG-I)
- VEGFC (vascular endothelial growth factor C)
- KIFAP3 (kinesin associated protein 3)
- ANKRD10 (ankyrin repeat domain 10)
- HLA-C (major histocompatibility complex, class I, C)
- RPS6KC1 (ribosomal protein S6 kinase C1)
- AHNAK (AHNAK nucleoprotein)
- PSD3 (pleckstrin and Sec7 domain containing 3)
- S100A10 (S100 calcium binding protein A10)
- NHS (NHS actin remodeling regulator)
- TUBB (tubulin beta class I)
- TM4SF1 (transmembrane 4 L six family member 1)
- DDX5 (DEAD-box helicase 5)
- SUCNR1 (succinate receptor 1)
- P4HA2 (prolyl 4-hydroxylase subunit alpha 2)
- AGPAT3 (1-acylglycerol-3-phosphate O-acyltransferase 3)
- AUTS2 (activator of transcription and developmental regulator AUTS2)
- TDRD7 (tudor domain containing 7)
- ZEB2 (zinc finger E-box binding homeobox 2)
- DIRAS3 (DIRAS family GTPase 3)
- KCNQ5 (potassium voltage-gated channel subfamily Q member 5)
- GULP1 (GULP PTB domain containing engulfment adaptor 1)
- GOLGA2 (golgin A2)
- MYL12A (myosin light chain 12A)
- TUBB4B (tubulin beta 4B class IVb)
- SERPINB6 (serpin family B member 6)
- LHFPL2 (LHFPL tetraspan subfamily member 2)
- AHNAK2 (AHNAK nucleoprotein 2)
- ITPRID2 (ITPR interacting domain containing 2)
- SAMD9 (sterile alpha motif domain containing 9)
- SAMD9L (sterile alpha motif domain containing 9 like)
- GLIS3 (GLIS family zinc finger 3)
- COL4A2 (collagen type IV alpha 2 chain)
- TNS3 (tensin 3)
- TMSB4X (thymosin beta 4 X-linked)
- AOPEP (aminopeptidase O (putative))
- SLC5A3 (solute carrier family 5 member 3)
- NEK7 (NIMA related kinase 7)
- RAD21 (RAD21 cohesin complex component)
- ARL6IP1 (ARL6 interacting reticulophagy regulator 1)
- CCND1 (cyclin D1)
- TNKS (tankyrase)
- LOXL2 (lysyl oxidase like 2)
- USP9Y (ubiquitin specific peptidase 9 Y-linked)
- FBXL2 (F-box and leucine rich repeat protein 2)
- TPT1 (tumor protein, translationally-controlled 1)
- ATP13A3 (ATPase 13A3)
- CANX (calnexin)
- TRPC1 (transient receptor potential cation channel subfamily C member 1)
- PRRX1 (paired related homeobox 1)
- SAR1A (secretion associated Ras related GTPase 1A)
- AKAP9 (A-kinase anchoring protein 9)
- UBQLN1 (ubiquilin 1)
- IFI6 (interferon alpha inducible protein 6)
- CEP350 (centrosomal protein 350)
- ITFG1 (integrin alpha FG-GAP repeat containing 1)
- NPR2 (natriuretic peptide receptor 2)
- ZC3H11A (zinc finger CCCH-type containing 11A)
- ABI1 (abl interactor 1)
- CDK6 (cyclin dependent kinase 6)
- XRCC5 (X-ray repair cross complementing 5)
- CEP112 (centrosomal protein 112)
- HNRNPU (heterogeneous nuclear ribonucleoprotein U)
- TDO2 (tryptophan 2,3-dioxygenase)
- PHLDB2 (pleckstrin homology like domain family B member 2)
- ANKRD36C (ankyrin repeat domain 36C)
